Gene list: MCF7 MLN8054 1ΜM 24H
Species: Homo sapiens
Database: Enrichr library Sciplex Drug Perturbation Signatures 2025
Set type: genes differentially expressed after treatment with a drug or compound
Resource: https://jaspar.elixir.no/

Up-regulated or higher (500):
LOC112694756 MARVELD2 FXYD3 CA12 RPS9 PPP4R3A MYOF GTF2F2 CPNE3 ASTN2 UBE2H BBLN SRFBP1 VAMP8 TNKS2 RPS27 NIBAN2 RPS29 B4GALT1 FBRSL1 ENAH RNF19A TPM4 RNF19B NDUFB9
TBC1D9B VPS35L THOC7 TBC1D9 RPL30 NFE2L1 SNX2 RNF150 OAZ1 MDN1 RPS5 DPP8 CASK CAPNS1 SYTL2 UBA52 NFKB1 CCNI NIPA1 PRKCSH TNRC6A CAPN8 WWP1 TPD52 FNDC3B
RPL11 ADAT1 ACTG1 DGKE MDH1 GPBP1 ITGA2 RAB31 ADCY5 FUT8 CSDE1 ABHD2 PLK2 MAP3K1 PPP2R5E SARS2 GOLPH3 TAX1BP1 MRTFA DICER1 RPL3 EPN2 GSN DOCK8 PFN1
GRHL2 RPL37A TM7SF3 CCDC59 DOP1B PABPC1 ZNRF1 CLDN4 BTN3A3 DNPEP LMX1B GOLGA4 SMAD3 REV3L TMSB4X S100A11 PPARG FASN PPP2R5C DIP2B AKIRIN2 HNRNPH1 RPL13A ATOSA GAPDH
MAP3K11 SLC35E1 QSER1 CMBL MYL12B SPTSSB ARHGEF3 RBM3 ERC2 ATRX G3BP2 PPP1R12B HSPB1 NIPSNAP1 ENSA SERINC3 CALML5 NRBP1 HNRNPC RPLP1 FOXA1 INTS8 RPL5 MYL6 ARF1
AAK1 RPS15 PPM1D FAM222B PCDH7 ARID4A ARRDC4 VPS72 JUP PSMD4 TRUB2 ITGB5 GSTM3 SF3A3 SLC39A11 PPFIA1 ADAMTS19 CTBP2 HUWE1 PIGL SACK1B LSM4 CCDC6 PARD6B IGFBP4
ZNF121 SMAD5 RPL18 COX6C FOXP4 ANKRD46 ITPR2 NOCT DPP9 TCF12 KLHL8 IRAK1 NLK NHSL3 COMMD10 AURKA EIF1 SNX29 RPL12 SAPCD2 DCAF11 PSMA5 YWHAZ PROC AP1S3
RPL28 FGF13 RPF2 SCARB1 GRB2 CAB39 ARHGAP10 GLCCI1 EPB41L2 DAAM1 ACYP2 PBX1 BCAS4 MPP2 SSR3 SPATA18 RASSF3 UBE2E2 ZNF609 RPL15 RPL23 PALLD AZIN1 ITSN2 SFPQ
RBMS1 DCXR KRT19 MACC1 DTNA ABCC3 BCAS1 COP1 PRRC2C MIPEP CKS2 RAB11FIP1 ZNF331 CCND1 KITLG TNFRSF12A JPT1 MAP3K14 NQO1 STK24 DSTYK GOPC GIPC1 TLK1 GTF2H3
MRPL10 KDELR2 MAP3K5 H2BC8 RPL32 AEBP2 TAOK1 CLEC16A DUSP4 RAB22A MDM2 CD151 GPX4 LURAP1L TMEM87A SPG7 SRSF4 RPS19 RPS23 DYNLL1 FTH1 H2BC5 SH3D19 INPP4B BRMS1L
SQSTM1 TSPAN31 GATAD1 TAF1 SPECC1 ECI1 PHAX TPD52L1 DDX24 RPL31 WDR43 RPL38 CCNB1 RAB10 TMOD3 TIAM2 TRAPPC9 TSC22D2 SULF2 CDYL STX8 SLC12A2 RPL23A THSD4 NAV1
KRT18 RPL37 JARID2 RALGPS1 PTPN21 PLEKHA5 ZNF217 CAPN15 WWC3 ZNF106 LASP1 SMIM14 LMCD1 BCAS3 NRIP1 PPP3CA HIBCH MCC DCAF10 PPM1L ECHS1 ST3GAL1 GLS2 DNAJC5 MLPH
PCNX2 RPL39 ATXN1 TMEM18 LUC7L3 ATXN3 NINJ1 SAP18 UGGT1 MRPS10 GNS WWC1 XIAP NAA50 PDLIM5 CAMKMT RPP38 NCOA3 ADRM1 H3-3B TP53INP1 AFAP1 RFX7 PKN2 RAB3GAP1
MZT2B COX19 SEPTIN9 FKRP SEC14L1 CTSB CDK16 TNFRSF10B TTC6 SESN1 S100A10 CDH18 HPCAL1 MRPL13 CDPF1 TUBA1A USP3 SLK SVIL TOM1L2 MAVS EPS15L1 AGO3 RPL35A KIAA1217
MSI2 RBM19 FLII SPAG9 RRM2B WDFY3 ASCC3 CSNK2A2 KRT8 NUMB JMJD1C SEMA5A HRNR DDB2 MARCHF7 DCAF5 MAP4K3 CCDC137 NOSIP AGPAT2 STC2 KATNIP SFMBT2 ATP5F1E LSM14A
XRCC5 PSMB7 ARF4 FAM174B SERBP1 KLHL24 SGPP1 MAPKAP1 TBC1D16 TMEM144 RPS20 LIN9 RNF115 RPS24 PEX13 TBC1D22A SIPA1L3 GPRC5A RAB3D PRDX5 RPS6KC1 VPS28 TFF3 ANAPC16 RPL35
ACTN4 NEDD9 CNNM2 MYO1B SACK1H TRIM56 POLR1D PTPRK TM9SF3 POTEF ARID1B MXD4 TPX2 ETF1 LRRFIP1 MRPL3 PRKCH TOB1 DDI2 RPS28 TNS3 DCP1A RAD23B MGST1 KDM4B
GNA14 CBR4 TBX2 COBL ERMP1 RPS12 DAD1 CRTC1 TATDN1 UBE2R2 COMMD1 KMT2E GSE1 METTL2A EEF2 SPATS2L EEIG1 RPLP2 COX8A UBC CLNS1A SH3BGRL RPS11 RPS10 NT5C2
PGPEP1 PSD3 RSL1D1 DOCK1 RPLP0 ASH1L CELSR1 GNPDA1 COX5B EIF4G3 YME1L1 UGDH RPL18A FOXO3 UBL4A KRT80 PPDPF YTHDF1 PAPSS2 ZDHHC7 SRGAP2 ETFA MORF4L2 PRKCE PLCB1
AHCYL1 NFIB RPL19 CXXC5 EIF3H ABCA12 NHERF1 MAML2 RPS17 FBXO46 RPS8 PHPT1 TESMIN MYADM RPS4X PRR11 RPS3 AHCYL2 LGALS3 PSME4 COBLL1 SP3 GDF15 SIPA1L2 ATP5MF

Down-regulated or lower (498):
MED13L, WWOX, FOXK1, CBX5, ABR, TIAM1, FUS, BMPR2, DIDO1, LNPEP, FAF1, GMPS, SENP7, UGGT2, NALF1, FANCI, SCD, MIER1, SQLE, PAXIP1, CTNNA1, ASXL1, GIGYF2, NFATC2IP, RNF213,
MACROD2, SYNE2, CHD4, CSPP1, NOP53, NEDD4, GNAQ, MGAT5, SPPL2A, KIAA1958, MARK2, USP8, KMT2A, NOP58, TRIP11, ASPM, HERC4, LRBA, CSTPP1, AGO2, MRTO4, WAC, CTDSPL2, MMS22L, PRRC2B,
SMARCC2, PDIA4, GREB1, THBS1, RPS7, LPP, CLTC, ACLY, MRTFB, ASXL2, CEP128, SAP130, ABCA5, SHANK2, ATP1A4, EVL, RC3H2, SLC4A10, LGR4, TAF3, MARCHF6, PHC3, ARID4B, NEBL, SLC3A2,
TUBD1, SPTLC1, TXNDC12, CALCR, CPSF3, DSG2, SIPA1L1, ADIPOR2, LRIF1, FRMD5, DHTKD1, SMC1A, ANAPC5, TRAP1, DCDC2, CADM1, ARL15, SCARB2, FGF12, ECT2, PAWR, RASAL2, EIF4B, ANO10, AMZ1,
NPNT, BRI3BP, PCMT1, TUBB, TRPS1, MAML3, TAC4, NUFIP2, PCED1B, WNK1, MAPK1, GTF2IRD1, TBL1X, TRAF3, RBL1, GPATCH8, RTN4RL1, ST6GALNAC2, DDAH1, DSTN, SYAP1, KNTC1, DGKH, DDX39B, FANCM,
DIAPH3, OGA, GFRA1, ARIH2, TMPO, IQANK1, RNGTT, IFITM3, SLC24A3, CD24, TOP6BL, HCFC1, SEC16A, ZC3HAV1, AKAP9, FBXL17, NR2F2, LRRFIP2, HMGB1, MEF2A, PRLR, ZNF652, RALGAPA1, EIF2AK2, NUMA1,
ANP32B, DHDDS, AOPEP, PSMD5, CALU, CCM2, FREM2, TFF1, UBA2, SREBF2, RUFY2, SGCG, PCYOX1, CDC25C, WDR33, RNF38, SRBD1, SAMD1, PITPNB, DNAJC1, CCDC47, TEX14, SETD5, CCNT1, SMURF2,
GINS1, JAK2, RUSC2, ELF2, VDAC2, ZNF721, RHOBTB3, CEP350, PLCB4, BRAF, VPS13A, PLOD3, HELLS, UBE2L3, NAP1L1, RNPS1, CLIC4, BCL7C, NCOA2, DSPP, NUP214, DST, SMC4, VPS45, ANKIB1,
DIP2C, LRCH3, SLC38A1, UTRN, CAMTA1, EEIG2, NPC2, DIAPH1, CAMK2G, ELF4, CENPE, RBM39, CRYBG1, SIN3A, TRIP12, DTNB, RBBP8, ADCY1, AKAP13, IGFBP5, FBP1, SMARCC1, PDIA6, SEC61A1, UBE4B,
RPS2, TMTC2, TGOLN2, NUP205, PLXDC2, PACSIN2, SCAI, RCOR1, TRIM37, KDM3B, FDPS, DPYD, ZMYND8, HIP1, MACF1, PSMD12, LDHA, FLNA, TNK2, EPS15, LPCAT1, BAZ1A, LCORL, PDS5A, LDLRAD4,
RNF24, ACACA, PTPRA, YWHAB, SEMA3C, YAP1, RHEB, RALY, LLGL2, MYO9A, DDX6, VCP, CLIP1, CENPP, XKR6, HSF1, ATAD2, PITPNC1, CCSER1, CLINT1, TBC1D5, CALR, ATRNL1, GNAI2, TTC3,
ECHDC2, SETX, NRCAM, SCFD2, HS3ST3A1, PLXNA4, BRCA2, AK1, HSP90AA1, HLA-E, DNAAF9, KDM2A, BRCA1, WDHD1, SFXN1, ZNF83, IGF1R, GNAS, TPR, TRPM7, GOLGA2, NPC1, IFI6, WDR47, NR3C1,
TOP2A, CD276, FCHSD2, CAPZB, NCAPG2, TMED8, ANKS1B, CHLSN, TMEM64, IMMP2L, PPIG, ARID5B, LRPPRC, DHX32, DAG1, CELSR2, PARD3, AARS1, C2CD3, CARMIL1, RPL8, CHD9, TNRC18, EXOC4, SPIDR,
PLEC, SLC38A2, ZFHX3, NTN1, OSBPL10, PDXK, RASSF8, SHROOM2, NR6A1, PTGES3, PPCDC, NSMCE2, ADGRV1, SSBP3, MAST2, DDR1, DDX46, PBX3, NUP107, ZMYM2, SCUBE2, LARGE1, FANCA, ZNF638, ZDHHC20,
MAP3K3, BCL2, NECTIN2, CASZ1, LDLR, TRA2A, PRKDC, GPC1, AMFR, TENT2, NUDCD3, DGKZ, BLVRB, TENM3, PAN3, CLSTN2, GPC6, ATP2B1, MED13, VAV3, PMEPA1, RPS6, TLE1, QKI, DNA2,
STAT1, MAGT1, ANKRD11, MYO6, DTD1, RTN3, HECW2, CTSD, FBXL18, NUCB1, NHP2, IFI27, PPIB, AHNAK, MGRN1, USP32, HMCN1, POLK, GPR137C, SNRNP70, ROCK2, STRN3, SF3B3, TRERF1, RMND1,
DYM, PARP4, SLC39A6, MASTL, MECOM, SRPK1, MYO5C, CREBBP, SLC1A5, XPO1, SUMF1, FANCC, PHIP, GEN1, POLE, IQGAP1, CARNMT1, MALRD1, ESYT1, FANCD2, ITPRID2, RSRC1, R3HDM2, RAD51B, P4HB,
HIVEP2, MBTPS1, VSIG10, RPRD2, POLR1A, SGMS1, CD81, CDR2, SLC7A2, CELF1, MAGI3, PPM1E, MKI67, ATP6AP1, SYT1, TMBIM6, OSBPL8, NPEPPS, SLC37A1, TTLL10, LRP1B, NOS1AP, ARHGAP21, DCAF1, CACNG4,
RABEP1, RAP1A, KCMF1, AVL9, LYPD6, MCM4, ACSL3, BMP7, CADPS2, ZFAND3, DHCR7, HLCS, BSG, BRIP1, STIL, SLC25A5, MGME1, GALNT1, ELP2, SKA2, RPN2, BPTF, NPDC1, HNRNPA2B1, NIPBL,
DYNC1H1, ROCK1, MTA3, TRIM33, BCAR3, AMBRA1, EMP2, SPIRE1, MSH2, INSIG1, ADGRG6, NCAM2, KNL1, CHD1L, DNAJC22, HIPK1, RHBDD2, POLR2A, ECPAS, VPS53, IRS2, SDK1, ESR1
